Organism: Mus musculus (genes given as human orthologs)
Source: ChEA3 benchmark signatures
Content: genes that go down after a single transcription factor is knocked out, knocked down or overexpressed (GEO study)

Genes (200):
DNAJC15 PDE2A SNORD33 RIDA SNORD7 CRTAM TRMU PEAK1 SIDT1 SNORD1B BPGM RRAS SNORA44 DUSP6 FAN1 ODF2L SNORD53 SNORD87 CLYBL IDI1 TAF1D TMEM219 GZMB NOL10 TRAF1
ERRFI1 MX2 GPR174 CLN3 CCNB1IP1 GSTK1 CXCR3 STX1A ARHGAP19 IRF3 CHSY1 LATS2 SLC28A2 GPR183 MTRF1 EID3 RPUSD3 CD28 OLIG3 NT5C DOCK9 TASP1 TLCD4 SLC9A9 OVGP1
SNORD95 SNORD38A CYCS PVR EOMES SNORD58B SPO11 SNORD22 TPMT SNORA41 SARS2 TBC1D1 CLDND2 SNORA21 GPR155 DKKL1 NDUFAF6 RNF32 GRAMD2B COL6A4P1 ARRDC3 ZSCAN12 IL10RA SLC25A27 DPP7
PCGF1 RPL22L1 SLF1 LPXN NEURL3 SNORD42B GAS2 GTF3C2 SNORA2B SGCB SNORA33 IFIT3 SNORD73B HIVEP2 GDPD1 KCNC1 APBB3 MAFK TFPI RGMB F8A1 CCR5 EPSTI1 GTF2A2 SNORD103C
BDH1 G0S2 RCN3 EHD3 ACTR6 GUCA2A NRARP MIR17 EHHADH SNORA19 SLC16A5 UST SNRPA1 HSD11B1 CD69 SNORA28 KLF13 TSPAN9 SNORA16A TYW2 EML5 CYRIA MICU3 MIR17HG ARL5C
MPP7 LDHA ANAPC15 PGAP6 TNFSF8 TARS3 SEMA4F FAM169BP CXCR5 FUZ INPP1 LDLR OLFML3 HASPIN GSTA4 HERC3 POLG2 ADAT1 TBC1D30 SLC25A53 KIN MSL3B ADAMTS6 KCTD6 MAPK11
ZSWIM7 SLC25A33 PPM1J SP140 MIR142 GPR18 VIPR1 UBLCP1 LYST SYT11 VPS45 APP MIR20A PGPEP1L SNORA69 ATG16L2 CD86 DCLRE1C SGK1 SAMD3 AASDH DUS4L TEX9 MAD2L1BP TGIF1
LAGE3 CHMP1B IFIT2 ABHD6 GALNT9 MKS1 RANBP10 NKG7 RNF157 MYL11 HABP4 BLOC1S3 HIRIP3 SELENOS RPP40 NSG2 SNHG5 FAS HTATIP2 RPS11 GBP5 MIR19A DIMT1 PRKAR2A CRIPTO

Experiment: KLF13 KO MOUSE GSE25502 CREEDSID GENE 1821 DOWN
